CPC012 PC3 6H-BRD-K30993697-10.0
Homo sapiens, Enrichr library LINCS L1000 Chem Pert

Set type: genes differentially expressed after treatment with a drug or compound
Resource: https://clue.io/

Up-regulated or higher (30):
- ERG (ETS transcription factor ERG)
- ERLIN1 (ER lipid raft associated 1)
- CIB2 (calcium and integrin binding family member 2)
- CDV3 (CDV3 homolog)
- NOP14-AS1 (NOP14 antisense RNA 1)
- ALDOB (aldolase, fructose-bisphosphate B)
- IL16 (interleukin 16)
- ARL3 (ARF like GTPase 3)
- DHX9 (DExH-box helicase 9)
- WDR26 (WD repeat domain 26)
- HEXIM1 (HEXIM P-TEFb complex subunit 1)
- TMEM258 (transmembrane protein 258)
- GYG2 (glycogenin 2)
- IGHM (immunoglobulin heavy constant mu)
- HLTF (helicase like transcription factor)
- CCND3 (cyclin D3)
- DDX19A (DEAD-box helicase 19A)
- DYNC1LI2 (dynein cytoplasmic 1 light intermediate chain 2)
- PHGDH (phosphoglycerate dehydrogenase)
- HLF (HLF transcription factor, PAR bZIP family member)
- ATG12 (autophagy related 12)
- BLOC1S1 (biogenesis of lysosomal organelles complex 1 subunit 1)
- DOCK9 (dedicator of cytokinesis 9)
- CDC45 (cell division cycle 45)
- ASPN (asporin)
- SMC1A (structural maintenance of chromosomes 1A)
- CYP2R1 (cytochrome P450 family 2 subfamily R member 1)
- CEP97 (centrosomal protein 97)
- PTK2B (protein tyrosine kinase 2 beta)
- HESX1 (HESX homeobox 1)

Down-regulated or lower (21):
- BNIP3 (BCL2 interacting protein 3)
- TMEM230 (transmembrane protein 230)
- PLSCR2 (phospholipid scramblase 2)
- NFKBIE (NFKB inhibitor epsilon)
- TMEM106C (transmembrane protein 106C)
- TEAD3 (TEA domain transcription factor 3)
- ID4 (inhibitor of DNA binding 4)
- CA5BP1 (carbonic anhydrase 5B pseudogene 1)
- SMYD3 (SET and MYND domain containing 3)
- ALDH3A2 (aldehyde dehydrogenase 3 family member A2)
- NQO2 (N-ribosyldihydronicotinamide:quinone dehydrogenase 2)
- ATF1 (activating transcription factor 1)
- MARS1 (methionyl-tRNA synthetase 1)
- ENPP1 (ectonucleotide pyrophosphatase/phosphodiesterase 1)
- HNRNPH3 (heterogeneous nuclear ribonucleoprotein H3)
- HLA-DRA (major histocompatibility complex, class II, DR alpha)
- CDKN2A (cyclin dependent kinase inhibitor 2A)
- APMAP (adipocyte plasma membrane associated protein)
- CDC14B (cell division cycle 14B)
- RREB1 (ras responsive element binding protein 1)
- SLC29A1 (solute carrier family 29 member 1 (Augustine blood group))
